# CALU

Organism: Homo sapiens
Source: Harmonizome dataset LINCS L1000 CMAP CRISPR Knockout Consensus Signatures
Set type: gene perturbation
Association: gene-gene associations by differential expression of gene A following perturbation of gene B
Measurement: gene expression by L1000 assay

calumenin. The product of this gene is a calcium-binding protein localized in the endoplasmic reticulum (ER) and it is involved in such ER functions as protein folding and sorting. This protein belongs to a family of multiple EF-hand proteins (CERC) that include reticulocalbin, ERC-55, and Cab45 and the product of this gene. Alternatively spliced transcript variants encoding different isoforms have been identified. [provided by RefSeq, Oct 2008] (NCBI Entrez Gene Database, 813)

Increased expression (249):
CHAC1, HMGCS1, FABP7, JCHAIN, CXCL14, NES, RGS5, HERPUD1, NTRK2, BEX1, GRIA2, GPM6B, PCSK1, LMO2, NTS, FRZB, NPTX2, CRABP1, ARID4A, LTF, SPARCL1, MAGEA3, CD40, ARMCX2, HMGCS2,
DLK1, MAGEA4, TBX3, IRS2, FOXF1, SPRED2, OLFM4, PBX1, PTCH1, NDN, RGS13, PLAT, TLR4, SCGB1D2, IMPA1, GGH, SYNM, BEX4, BAG3, CLC, GALC, MEN1, EDN3, TCEAL9, ID3,
ALCAM, PLEKHA5, FABP5, XIC, CFH, ASNS, TSPAN13, PRG2, CYP4B1, MAB21L2, SPRY2, BEX3, SFRP1, FKBP11, PTN, ISL1, KLK5, ALDH1A3, BASP1, ROBO1, FABP4, CSRP3, CYB5R2, CNTN1, OLFM1,
HEY1, NAP1L2, CCND2, SLC26A2, RET, GAL, ATP1A2, EFNB2, NFASC, CYP2J2, VPS35, STAT3, CXADR, MAGEA12, KCNJ2, ADD3, FBXO11, PEA15, GAP43, IL1A, RTN1, MOAP1, SGCG, PDZD2, HLA-DQA1,
TOX, NEBL, ID1, SLC25A13, SOX9, HELLS, GALNT6, DCHS1, FABP6, RARRES1, SYBU, ARF3, DDX21, FMO2, NAP1L3, PDGFD, QDPR, SPRY4, VWF, PDLIM4, CNN3, TCEAL2, KCNK3, TRPA1, HLA-DRA,
PLK2, SLC7A1, MPO, G0S2, IER5, TXLNA, GNAS, PUF60, PPFIBP2, GSPT2, SOX17, NARS1, ABCA8, EPHB2, IL20RA, CCT5, TUBA1A, CDH2, ALDH3B2, COL4A5, CACNA2D2, SLC22A4, SERPING1, ATP8B1, LARS1,
TUBB4B, KIF20A, DACH1, GPRC5B, DNAJC12, PWP1, MT1H, SLC35G2, SCGB2A2, HCRT, IKBKE, AKAP12, TAGLN2, L1CAM, SERPINB5, ABLIM1, IRAK3, STC2, TTK, EXOC3, ST6GALNAC5, MB, EDNRB, PELI1, PCDH8,
SOX11, MT1F, HSPH1, NEFH, FZD10, RGS4, PNMA8A, ORC6, FEZ1, TMEM100, LDB2, CMTM6, SCGB2A1, MAGEA11, CHGB, CXCL12, CDC20, MFAP4, ANP32E, LIMCH1, PRDX2, ARHGDIB, ARFIP2, C1orf56, NBEA,
SMAD2, SST, ARMCX6, ADAMDEC1, YTHDF3, ZFAND5, ASPM, FGF14, OXTR, MEOX2, UCP2, ITM2A, SPINK1, GOT2, UBE2J1, LGR5, SHCBP1, MFAP2, MSX1, SRPRA, ZNF423, CHI3L1, ELAVL4, HSPA5, MAGED2,
DCLK1, LXN, JAKMIP2, CXCL6, ISYNA1, COL4A6, CCNG1, RNF167, APOLD1, CEP15, TOB1, TCN1, LYPLA1, RFTN1, IL13RA2, SLC26A3, TIMP1, WEE1, CCNB2, LONP2, CSF2RB, CHD7, TP63, CLIC5

Decreased expression (250):
CALU H1-2 XPO7 H2BC12 CXCR4 H2AC6 AREG LAMB1 BPHL DSP CEL CCL5 SLC6A8 PHLDA2 TCAF1 DPP4 DAPK1 NDRG1 S100A8 EPCAM HMGB3 CLDN4 SERPINF1 SDC2 CTSB
CA12 IMPA2 GLUL BLNK ALAS2 MPP1 GPR183 TPM4 CD9 MMP7 EVI2A EMX2 BPGM POLR2D CAPG ZNF185 VAV3 TSPAN1 F2RL1 GPNMB SLC4A1 APOH ZNF277 TWSG1 MKRN1
RPS4Y1 COL10A1 RAMP1 TMEM45A ERMP1 H2BC5 LST1 GSTM3 ZNF274 PLLP ALOX5AP F13A1 RASGRP1 TMEM158 NBPF10 AGT AHSG TNNT1 NUPR1 RSAD2 EFHD1 MFAP5 CLIC3 MAMLD1 ANPEP
CMAHP PAN2 TIMP3 VCAN ADAM9 CANT1 AIF1 BSG TOX3 CREB3L2 DIPK1A HOMER3 SDS ADAM28 KYNU COMP CD69 TFPI COL5A1 THBS2 SPON2 S100A9 HBD LGALS2 RAB31
INAVA MYRF GALNT11 MAT2A SLC2A1 SHB HGD SELENOP EIF1AY RBM47 MFHAS1 ITGB2 RAD23A NT5E SUGCT PCP4 LY86 ACSL1 GLUD2 TIMM22 HPN COL5A2 PLOD2 CDH16 MUC5B
KDM7A KCNK5 UBE3C MX2 DHRS2 SCNN1A BGN APOBEC3G PLAUR ITPR3 IFIT1 SULF1 LRRC15 BTF3P11 ATP6V1F POFUT2 EFNA1 C1QTNF3 BTK HERC5 KRT19 CPD IFI44L PLXNB2 CTPS1
PPL MRS2 NREP ARL6IP5 SNHG32 METTL9 ARHGEF10 RAB23 SVIL NXN GAMT PLAU SEMA3C CD55 FABP3 ZDHHC7 TXN PGGHG BAG2 CD44 CEACAM6 AFF1 NVL FXYD2 HMOX1
UGDH JPT2 FCGR2A EPS8 SFN EPN2 GPR88 MICAL2 PILRB FOXC1 PIEZO1 RGS10 CCL14 MAOA CPVL PDXK PALLD GPER1 OPN3 CES1 GSPT1 NMD3 RAB11FIP2 INHBA PDHX
ALB KIAA0930 KCNJ15 EPHB4 CSRP1 TRAPPC6A ACSM3 CD37 IFI44 CLDND1 PEG3 STEAP1 HACD1 SLC3A1 GZMK MPC2 PAXIP1 HOXC6 TNFRSF10B AKR1C3 MMP13 ELF3 SCO2 PTTG1IP ADIPOR1
MMP11 SDC4 WASL KDM5D OAS3 LLGL2 TTC39A RIT1 NFE2 ELOVL2 CITED2 MED13 SERPINH1 PITRM1 TRPM4 HOOK1 DNTT XAF1 DMTN WDR91 SIRT3 TPSAB1 UXS1 PECR NUP210

Link: https://ncbi.nlm.nih.gov/gene/813
